# 6hr methapyrilene

Organism: Rattus norvegicus
Source: Enrichr library TG GATES 2020
Set type: genes differentially expressed in rat or human cells and tissues after a compound
Resource: https://toxico.nibiohn.go.jp/english/

Genes (1240):
Ets2, Tyw1, Pus3, Fam222a, Cebpz, Bbox1, Cryl1, Eaf1, Ttc8, Fads2, Med4, Trib1, Ephb6, Bysl, Ppp1r15a, Rhob, Ehd4, Shf, Rprm, Sltm, Nmral1, Afg2a, Atad3a, Ttc28, Mphosph6,
Inhba, Phc2, Simc1, Sectm1b, Abcg8, Pa2g4, Ndst1, Nudt4, Sesn2, Riox1, C2h1orf52, Zfp36l2, Nup153, Lysmd4, Btg3, LOC100912151, Rabgef1, H2ax, Golm1, Cep76, Mtf1, Sfmbt2, Taok3, Creb3, Luc7l1,
Mphosph10, Stard4, Acer2, Gnai3, Bag5, Alkbh1, Rreb1, Rrs1, Nmd3, Plaat3, Klhl21, Onecut2, Mbd1, Ufd1, Abl2, Fundc1, Foxa1, Mki67, Fam220a, Stac3, Ddah1, Rbbp6, Tgif1, Pinx1, C1h19orf12,
Kbtbd2, Pcf11, Ss18, Xcl1, Mbd6, Utp14a, Tfe3, Srfbp1, Eif4ebp1, Slc25a33, Pak1ip1, Rab38, Tppp, Tsc22d3, Pcp4l1, Cd83, Frmd6, Prkag2, Nol9, Gas6, Cgnl1, Ddit3, Pced1b, Ccdc92, GM50478,
Sik1, Hsd17b2, Phgdh, Lrp5, Slc3a2, Il36b, Ipo5, C1h11orf24, Prkdc, Ints6, Tp53inp1, Dpys, Ppp1r10, Retreg1, Ube3al1, Zfp266, Atf1, Nadsyn1, Tat, Heatr3, Gnpnat1, Slc67a2, Clock, Rbmxl1, Smad6,
Jmjd6, Czib, Rbm38, Gys2, Tfap4, Spidr, Raf1, Igfals, Irf9, Igf2bp3, Tsc22d2, Nle1, Sdad1, Creld2, Cdc42se1, Lamc1, Wdr3, Heatr1, Klrg1, Exph5, Topbp1, Pcgf5, Cdc42ep1, Slc20a1, Usp2,
Fig4, Crebrf, Alg1, Taf1d, LOC102554630, Eif3d, Rcan2, Trim27, Camsap1, E2f5, Rrp7a, Ccl4, Bcar1, Gpnmb, Rabggta, Rnf213, Elovl5, Nus1, Fndc4, Pawr, Nedd4l, Wasl, Gmppb, Snx21, Clasp1,
LOC102555644, Ca3, Nabp1, Sqor, Btg2, Mid1ip1, Ccm2, Ppp2ca, Tyk2, Ddx50, Hsd17b10, Ppp1r14a, Plekha1, Otud1, Nars1, Nr0b2, Acd, Cdv3, Ablim3, Prob1, Fbxo33, Hmox1, Taf4b, Arhgef10l, Id1,
Nop16, LOC134484068, Prickle2, Tmem9, Rnf111, Fam184a, Arhgef19, Ccnb2, Ankrd46, Anks4b, Nolc1, LOC100912002, Pisd, Klf4, Zmat3, Fosl2, Zmynd19, Lysmd2, Zfp142, Slco2a1, Dock5, Pdcd4, Cnksr3, Zfr, Epb41,
Jund, Lratd2, Atosa, Ercc6, Zfhx4, Cyp26a1, Afg2b, Trib3, Uri1, Lyar, Gclm, Cebpd, Thap12, Rtp3, Acy3, Fabp12, Naa16, Mafk, Armcx3, Nupr1, Fez2, Fat1, Wdr75, Smarca2, Sars1,
Klf15, Lims2, Snx16, Psma7, Ankrd37, Htatip2, Lpar6, Dscc1, Tbl3, Slc38a3, Rrp1, Ptprf, Nfix, Zfp420, Veph1, Rchy1, Arfgap3, Tsku, Zfp704, Fzr1, Zfp568, Trmt10c, Ppan, Trmt6, Cars2,
Bet1l, Mppe1, Nopchap1, Ciapin1, Irgm2, Inhbc, Sema4g, Eif1a, Ctps1, Wwc3, Golt1b, Tnfrsf21, Eed, Cxxc5, Tdrd3, Atrx, Pvr, Mettl16, Zfyve21, Cebpb, Emd, Bckdk, Asl, Fbxl6, Ptprd,
Nfia, Rpa1, Sall1, Ifi35, Xkr8, Tnfrsf11b, Abhd2, Cks1b, Slc1a4, Limk2, Dnaaf9, Klc4, Adra1b, Cd47, Bcl3, Sh3pxd2b, Coq8a, Zfp639, P2ry1, Fam13a, Kpna1, Jun, Zfp189, RPS4L, Pgam5,
Kiaa0232, Ripk2, Dusp6, Rrp12, LOC102550606, Pdlim2, Camsap2, Gclc, Kif20a, Mplkip, Tfdp2, Amot, Rarb, Eif2b1, Snx10, Naa30, Vgll4, Ccng1, Bbc3, Riok3, LOC102550246, Nek4, Cpap, Armc7, Vsig10,
LOC102552343, Higd1a, Slc19a2, Kiaa0040, Mdm2, Cldn10, Cdkn1a, Pdrg1, Phf21a, Gata4, Pclaf, Nup62, Nudt16, Cipc, Sptbn2, Senp2, Rab6a, Lgals3, Ildr2, Polr1e, Gtf2e1, Thnsl1, Zfand5, Slc39a6, Skida1,
C5h1orf210, Acly, Laptm4b, Gtpbp4, Cdk14, Btbd2, Akr1b15, Mdn1, Rcbtb2, Eif2s1, Lin54, Spata13, Anapc2, Scrn2, Arid5a, Hsph1, Lclat1, Eri2, Ythdf2, Mafg, Gucy1b2, Ccdc134, Them4, Rapgef5, S1pr1,
Cpped1, Toe1, Por, Chd1, Ephx1, Ppil4, Nfil3, Kng2, Stard5, Adamts7, Ift25, Iars1, Dnajb9, Ifrd2, Csgalnact2, Ier5, Daam1, Aldh1b1, Zdhhc13, Igfbp1, Ecpas, Qprt, Grb10, Wfdc2, Rbm34,
Ddx39a, Slc16a6, Dsg2, Ctdsp2, Fga, Ctdp1, Tut1, Smn1, Msi2, Gdf11, Ftsj3, Acmsd, Chordc1, Rcan1, RT1-S3, Adamts1, C1h6orf120, Sfxn5, Nasp, Zyx, Tab3, Akap9, Mrps18b, Timcc, Lyst,
Fancl, Spring1, Bmal1, Sphk1, Hdhd3, Npas2, Zfas1, Apol9a, Cant1, Siah2, Timm8a1, Fam89a, Kctd6, Gpam, Nploc4, Ube2g2, Syf2, Nob1, Trim36, Rhobtb1, Pgs1, Crym, Ppl, Zfyve26, Ivd,
Zdhhc7, Kti12, Clcn5, Sik3, Stk38, Mga, Rad17, Mis12, Gadd45b, LOC102554695, Rig1, Zfp414, Dimt1, Sox6, Spon2, Ypel5, Cnpl, Mex3c, LOC102549726, Stx2, Hdac6, Wdr74, Trim5, Zfp655, Sac3d1,
Mrm3, Pim3, Ccn2, Caprin2, Ctnnal1, Plk2, Mcl1, Nudt6, Creg1, Cyp2u1, Katna1, LOC100912041, Amigo3, Spata2L, Setd4, Tmem62, Riok2, Abca3, Pla2g12a, Impact, Cdca7, Psmd5, Ampd2, Fam98a, Oaz2,
Wdr43, Pmm1, Med13, Nxt1, Ipo7, Knstrn, Ifgga2l1, Dcaf6, Sfi1, Atxn7l1, Baz1a, Nmnat3, Kctd5, Irf1, Oser1, Rtn4rl2, Tmem185b, Dcun1d2, Txnrd1, Hspa14, Rrp8, C13h1orf115, Rnf141, Nrip1, Palmd,
Tomm20, Mafb, Pdzrn3, Zbtb2, Cdk12, Hsf1, Pard6b, Cdk8, Utp3, Atp2a2, Irs3, Mybbp1a, Irf2bp2, Hykk, Tmem11, Gnl3, Eif2b3, Agtpbp1, Ptpn1, Me3, Hspa5, Rai14, Agfg2, Il1r1, Eef1e1,
Pcna, Vps13b, Oxsm, Frmpd4, Phlda3, Mgll, Eif1ad, Gadd45g, Ncdn, Fgf21, Otud6b, Mettl15, Tgs1, Mzt1, Prmt5, Kdm6b, Bzw2, Mical3, Zc3h6, Rhobtb3, Nod1, Foxp1, Tmem50b, Txlng, Rpl7l1,
Mfsd11, Ubtd2, AMD2, Bmf, Jpt2, Mthfr, Creb3l2, Smad5, Ddb2, Lmnb1, Donson, C5l1, Pno1, Arhgap6, Phlda2, Tmcc1, Kansl2, Yars1, LOC100911806, Tstd3, Mapkapk2, Lgr4, Hsp90b1, Tmem135, Snrnp48,
Tbc1d31, Optn, Slc7a6os, Syne1, Adh4, Fads1, Cblb, Slc7a1, Gpatch4, Vxn, Ggct, Dusp5, Slc45a3, Lrsam1, Znrf2, Fam89b, Daxx, Wasf1, Dhrs3, Hspb8, Mapk6, Gadd45a, Prr5, Tnfrsf11a, Tsr1,
Qsox2, Apex1, Rwdd3, Tgm2, C1h19orf48, Macir, Pcsk9, Kdm1a, Rrp15, Mettl2a, Oplah, Ddx20, Ca14, Fem1c, Zfp512b, Ano6, LOC102551473, Plekhf1, Rnf4, Tcf7l1, Wsb1, Kdm3b, Casp8, Me1, Slc7a11,
Stk17b, Ube2b, Mef2c, Tnrc6a, Dgka, Eif4e2, Atp2b2, Cd99l2, Akr1c3, Phf23, Ube2d1, Trabd, TRIM34B, Pelo, Bhlha15, Gpx2, Stbd1, Nfkbiz, Kbtbd4, Selenos, Tex30, Peli1, Fahd1, Urb2, Phf14,
CRXOS, Bche, Rgs3, Mkks, Mef2d, Gstm3, Ccdc86, Ppp1r2, Il1a, Rnf103, Utp4, Bcl6b, Uspl1, Usp10, LOC102554026, Dact2, Snx17, Sqstm1, Otud4, Sh2d4a, Phldb2, Tent5a, Eif1-ps3, Emc6, Ntmt1,
Arhgap24, Slc25a37, Tgfa, Srsf2, Zbtb10, TIC1, Acbd4, Urad, Ndufaf1, Zbtb11, Meis2, Tp53rkb, Ticam1, Tma16, Hnrnpm, EIF3J1, Ptger3, Tef, Carhsp1, Noc4l, Ddx18, Slain2, Prdm10, Akr7a3, Pomk,
Fdft1, Mycbp2, LOC100912449, Zfp212, Alkbh2, Nifk, Spsb1, Steap3, Stat5b, Batf2, Tspyl2, Spink1, Eva1a, Plaat1, Atf4, Mat2a, Mgat2, Hmgcr, Nuf2, Rin2, Zfp609, Eif2ak3, Poteml2, Brix1, Sec22b,
Cirbp, Snap29, Lrrfip2, Ubxn2a, Cep250, Armc9, Csnk1d, Dnajc2, Mrpl47, LOC100910424, Pxylp1, Ndufaf4, Btaf1, Zmynd8, Gstcd, Svil, Ttpal, Ccnyl1, Grhl1, LOC102547901, Rrp1b, Gart, Prelid3b, Rab40b, Slco2b1,
Tspyl4, Arih1, Med7, Acsl1, Enc1, Raph1, P2rx7, Vps33a, Gdap2, Chic1, Ireb2, Kank2, Tradd, Noa1, Rrm1, Ctc1, Tprn, Foxa2, Stk40, Herpud1, Bop1, Masp2, Fosl1, Utp25, Mex3b,
Il15, Cdr2, Plxna4, Aldoa, Atp6v1b2, Eif6, Fbxl17l1, Asxl1, Mbnl2, Parp9, Plpp3, Pnn, Rbm47, Cptp, Prcd, Afp, Pald1, Zfp354a, Gtf2h1, Cgn, Nans, Bdh1, IRGM1, Cenpw, Ago2,
Dab2ip, Abtb1, Tasor2, Fbxo34, Gars1, Smoc1, Rassf1, LOC102552369, Nim1k, Slc29a1, Kpna4, Adpgk, Pdia4, Nif3l1, Xpot, Azin1, Corin, Cish, Mrnip, Cdk17, Mylk, Zfp426, Ppp1r13b, Paqr9, C12h12orf76,
Vps37a, LOC102555400, Plekhb1, Mak16, Esf1, Zcchc24, Ppp1r12a, Ube2f, Adamts12, Pprc1, Srxn1, Arsa, Cyp8b1, Parp16, Fanca, Plxna2, Pdzph1, Nop58, Plek, Rcc2, Tubb6, Slc6a12, Mfsd6, Rbm10, Plaa,
Il7, Atf3, Nup54, Slc25a48, Thrsp, Tbl1xr1, Spc24, Hyou1, Psmb10, Sdf2l1, Maf1, Spast, Paxbp1, Manf, Urb1, Cyp4a8, Zfp654, Asf1a, Top1, Ccl3, Phf3, Cstf3, Slc35e1, Wdr11, Pctp,
Slc43a1, Slc25a15, Krr1, Tacc2, Cep15, Aimp2, Usp36, Dnajb1, B3gnt2, Arhgap15, Rdx, Polr3g, Glyctk, Coq10a, Pdp2, LOC102547700, Coq10b, St3gal6, Utp18, Slc40a1, Naa15, Ywhag, Tnfrsf1a, Mpdz, Dot1l,
Nrg1, Aen, Rasgef1b, Nop2, Pnkd, Ddit4, Sec23b, Ssh1, Nlrx1, Hectd2, Slc38a2, Ndrg1, Cdca3, Zfand2a, Rell1, Supt20h, Klf6, Tubb2a, Lima1, Rab30, Tnfaip2, Plaur, Taf1c, Zfc3h1, Rassf6,
Adipor2, Cnnm3, Zfp612, PRSS43, R3hdm2, Maff, Ddx21, Kank1, Dusp1, Tln2, Ch25h, Tom1l2, Hbegf, Ptpn23, Cobl, Ncoa5, Ier3, Rrp9, Nsd3, Slc22a4, Chka, Kctd15, Rfc1, Ugdh, Gtf3c4,
Mideas, Tcea3, Kctd9, Osgin1, Tm2d3, Prpf39, Nfib, Krt18, Abcc6, Arpp19, Slc5a3, Dixdc1, Phlda1, Sdr42e1, Polr1f, Kctd20, Ifrd1, Hars1, Myo18a, Dbp, Hltf, Cxcl10, Fabp2, Agtr1a, Wee1,
Acot3, LOC100361067, Wwc1, Mims2, Spg21, Sgpl1, Rnf138, Osgin2, Dhx32, LOC120102855, Timm9, Agl, Scaf11, Angptl2, Rrs1-ps9, Prmt2ip, Rnf151, LOC684841, Tom1l1, Elapor1, Crem, Anp32a, Blm, Rpa2, Polr1b, Tcf19,
Adra2b, Slc25a23, Cd44, Pcgf6, Rtp4, Rhbdd1, Impa2, Lrp2, Sack1h, Nr2f2, Tmem17, Ccdc120, Rnps1, Lto1, Rtl6, Larp1, Apobec1, Usp1, Zbtb39, Ceacam1, Gstm4, Apol7a, Cpt2, Dhx58, Rbm15b,
Arl4a, Cacnb2, Ppm1g, Pcnx3, Zfp664, Khnyn, Cyfip2, Got1, Slc39a10, Ccl26, Nup58, Ago1, Socs5, Rnd3, Fbxo30, Tmed3, Rpf2, Rabl2, Nt5e, Slpi, Ccne2, Epha2, Tubb4b, Hes6, Fam168a,
Bcat2, Trak2, Anapc16, Trmt61a, Gsdmd, Tsc22d1, Sfpq, Foxh1, Tnfrsf12a, Prmt3, Zfp703, Dmap1, Rpp38, Mtmr7, Ctsl, Lss, Lmo4, Ppat, Psat1, Serinc5, Paip1, Nip7, Tnip2, Noc2l, Dtx3l,
Zfp622, Elfn2, Edrf1, Cgrrf1, Aftph, Nacc2, Dnajb11, Exosc1, Greb1l, Neurl3, TCPM1, Tpm4, Lurap1l, Bfar, Fgfr1op2, Rcbtb1, Hes1, Rab17, Akirin1, Wdr12, Tpcn1, Dlg3, Slc13a4, Bag3, Paqr7,
Etl4, Xpo1, Cbll1, H6pd, Zbtb21, Unkl, LOC100911534, Slc6a9, Slc9a6, Rnd1, Gch1, Cntrl, Pik3c3, Mta3, Foxk2, Nek3, Dstl1, Map2k6, Slc28a2, Zc3h8, Klf13, Gne, Rif1, Nol8, Gsta3,
Pdp1, Morc2, Ift70b, Prmt9, Gar1, Zfp84, Polr3d, Mmd2, Shq1, Ppm1d, Syncrip, Ca2, Rab5if, Hnrnpdl, Cxcl12, Crot, Myc, Tcf21, Rassf4, Mybl1, Prorsd1, Gas5, Meis1, Fam32a, Pip4p2,
Reps2, Trim14, Cdc23, Zfp467, Nop56, Pdgfrb, Polr1g, Tex10, Cep164, Baiap2l1, Gdf15, Pm20d2, P4ha1, Nedd9, Igtp, Apbb2, Slc35e3, Ccdc186, Slc46a3, Fkbp5, B4galt5, Tnrc6b, Trappc2, Zfp593, Rhbdf2,
Utp15, Rnmt, Mmp15, Cyp2t1, Tfrc, Gnl2, Avpr1a, Gnat1, Atp1b1, Psen2, Sult1c2a, Nutf2, Arid4b, Cinp
